Gene list: Prostaglandin E2 Augmenting Strength GSE97375 1
Species: Mus musculus
Database: Enrichr library RNAseq Automatic GEO Signatures Mouse
Study: GSE97375
Set type: genes differentially expressed between conditions of a GEO RNA-seq study

Up-regulated or higher (250):
4921524J17Rik, 5730507C01Rik, 9430025C20Rik, 9930111J21Rik2, A330044P14RIK, Abca12, AC132444.6, AC182748.3, AC244694.1, Acad9, Acadsb, Adrm1b, Adtrp, Ano2, Arhgef26, Asah2, Atg4c, Basp1, BC064078, C330018D20Rik, Capn6, Cbx4, Cby1, Ccdc141, Ccdc162,
Cd33, Cd4, Cdh3, Cdh7, Cdk14, Cebpb, Cenpc1, Cfap91, Clec12a, Cmtm8, Col4a3, Cpa6, Crb1-ps, Crispld1, Crlf1, Cxcr2, Cyb5r4, Cyp2j13, Dennd5b, Dio2, Dock10, Dpp10, Dpy19l3, Dpysl3, Dtnb,
Dusp19, Edil3, Elovl7, Emc2, Esp6, Exosc6, Fgd4, Fzd6, Gabra2, Galk2, Ganc, Gapdhrt, Gata3, Gdap1, Gin1, Gjc3, GM10715, GM10717, GM10719, GM10721, GM10800, GM10801, GM11168, Gm11960, Gm13722,
Gm15276, Gm15443, Gm15452, Gm15737, Gm17131, Gm17132, Gm18451, Gm18985, Gm19202, Gm20537, GM21738, GM21897, GM21962, Gm2316, Gm27029, Gm3095, Gm37515, Gm42464, Gm42718, Gm42785, Gm42857, Gm42927, Gm43540, Gm43960, Gm44578,
Gm44715, Gm45038, Gm5316, Gm6198, Gm6480, Gm8956, Gm9742, Gpn2, Gria3, Grin2b, Grip1, Grk1, Grk4, Gvin2, H2-DMb2, Haus8, Hexd, Hmgb3-ps, Hoxd8, Hsd3b2, Ifi213, Il11, Impg2, Intu, Iqch,
Iqgap2, Itpr2, Kcnk6, Kcnq5, Kcnv1, Kl, Larp7-ps, Lhx5, Lrfn5, Maip1, Maoa, Map3k7cl, Mboat7, Mdm4-ps, Me3, Mettl6, Mgat4c, Mia2, Mmp12, Mme, Mplkip, Mrgprc2-ps, Mrpl48, Ms4a1, Mthfd2l, Muc16,
Mup14, Naalad2, Nckap5, Ndnf, Nedd9, Nhsl2, Nid1, Nipal4, Nom1, Nopchap1, Nr4a2, Nrep, Ntpcr, Obox3, Odad1, Odc1, Or51ab3, Oxsm, Parp11, Pate13, Pcdh10, Pcdhga8, Pde1a, Pde1c, Pde4b,
Pde4d, Pdp1, Pkib, Plekhm1, Plxdc2, Pnrc1, Polr2c, Potefam3a, Prdm11, Prkcb, Ptgs1, Ptprk, Pmp22, Rangrf, Rffl, Rftn2, Rnf128, RP23-417L14.6, Rpl14-ps1, Rps15a-ps6, Rps8-ps1, Rs1, Ryk, Scin, Spp1,
Siglech, Sik2, Skint4, Skint8, Slc15a1, Slc2a10, Slc30a9, Slc35f1, Slco6c1, Slit2, Smok3a, Snx25, Sobp, Srxn1, Styk1, Swt1, Taf12, Tigd4, Tll1, Tmem132b, Tmem91, Tmprss11b, Tmprss11g, Tnfrsf10b, Lcp1,
Tpgs2, Tph1, Traf5, Trim24, Trmt2b, Ttyh1, Tubb2a, Tubb2b, Usp17la, Usp50, Veph1, Vgll4, Vmn1r-ps73, Wnt5a, Xpnpep1, Zbtb35, Zbtb8os, Zfp488, Zfp52, Zfp619, Zfp65, Zfp758, Zfyve9, Zmat1

Down-regulated or lower (250):
Pax5, Rspry1, Deptor, Csf1, Gpc1, Tmem182, Pknox2, Casd1, Zfp455, Dlx2, Spry4, Rpl29, Ablim1, Il1rl1, Capg, Umps, Tead4, Synpo2, Gpatch2, Uap1l1, Map2k3, Prkaa2, Hsf1, Chtop, Dnaaf5,
Arrdc3, Slc48a1, Pea15a, Stk40, Hspb8, Ino80, App, Pwwp3b, Asap1, Tns1, Stau2, Ndrg4, Fkbp14, Gm10108, Fam13b, Tax1bp3, RP23-316L10.2, Zfp142, Cst6, Axl, Kcnq4, Erlin2, Fbxo22, Myc, Pcnx4,
Atad1, Acta1, Csk, Ccdc39, Zfyve26, Ddit3, Otud1, Pgm5, 1110002E22Rik, Ppp1r2-ps4, Rab43, Cd276, Zfand5, D16Ertd472e, Itgb4, Srm, Cpeb4, Rpl15-ps3, Fkbp15, Srcap, Mical2, Mylk2, Rapgef1, Gdi1, AK010878,
Tmem43, Pim2, Eogt, Tpm2, Stam, Sec31a, Srgap3, Acvr1b, Arl6ip6, Wipf2, Ube2z, Gm10273, Mettl16, Gm14308, Cav2, Serinc1, Arhgef1, Gnao1, Snrpn, Ddias, Nfix, Tcf3, Crls1, Mdm2, Met,
Commd6, Anxa6, Sgo1, Vps36, Rpl15, Secisbp2l, Cdkn1a, Tacc2, Zfp598, Zfp655, Ltbp1, Msl3, Btg2, Btbd3, Dnajb4, Aars1, Timcc, Cetn4, Exd2, Tmem135, Yod1, Rbbp9, Cacng7, Mapkapk3, Setd6,
Lyrm2, Col5a2, Igsf9b, Ldlr, Rad9b, Frs2, Chtf18, Coro6, Kbtbd3, Olfml2b, Wasl, Ttn, Atp5f1b, Cdk18, Cspg4, Nhlrc3, Zgrf1, Creb3l1, Rbm15, Dok7, Akirin2, Psmb7, Atxn2l, Prkar2b, Gm15824,
Gm6206, Dhx32, Rragd, Msn, Zfp40, RP23-145I16.3, Pdf, Ltn1, Dcp1a, Mif, Ccn4, Gatm, Nubp2, Srrm4, Bnip3, Atp1b1, Stk17b, Cyria, Rab8a, Sass6, Gm14410, Calcoco1, Cd247, Ilk, Pmaip1,
Mapre2, Rpl10a-ps1, Bex3, Smyd1, Grem2, Fra10ac1, Dtwd1, Tpcn1, Rbm24, Csrnp2, Gm14681, Pak3, Scyl3, Snx8, Zfp414, Capn2, Fancf, Gadd45a, Psenen, Cul3, Nfic, Rwdd4a, Nptx1, Gm15542, Ppp2cb,
Tor1b, Rpa1, Gapdh, Pik3cb, Mapk1ip1, Gmppa, Plcb4, Gsk3b, Mmachc, Cxcl12, Coq5, Pcdhgc3, Plscr1, Trappc2b, Gm10163, Rc3h1, Necap1, Zfp606, Ulbp1, Pcdhga10, Zfp607a, Cox11, Dip2c, Dpy19l1, Xirp1,
Arhgap11a, Trio, Lrrc4, Tpp1, Atg10, Cope, Cep126, Samd9l, Plk2, Cklf, Igdcc4, Gtpbp8, Rmnd5a, Shisa5, Ralb, Fosl1, Bysl, Lcmt2, Sp2, Slc35e3, Sqstm1, Snrpd2, Col4a2, Pfkp, Mapk6
